Gene list: SLC2A5
Species: Homo sapiens
Database: Harmonizome dataset LINCS L1000 CMAP CRISPR Knockout Consensus Signatures
Description: solute carrier family 2 (facilitated glucose/fructose transporter), member 5.  (NCBI Entrez Gene Database, 6518)
Link: https://ncbi.nlm.nih.gov/gene/6518
Set type: gene perturbation
Association: gene-gene associations by differential expression of gene A following perturbation of gene B
Measurement: gene expression by L1000 assay

Increased expression (249):
GAPDH, CD40, MAGEA3, SFRP1, RARRES1, TFF1, IKBKE, POLG2, KRT13, ACTG2, DNMT3A, CA2, KYNU, MMP12, LGALS13, SYNGR3, SLC4A1, NIBAN1, SLC6A8, DES, NRN1, NTS, MPO, PRKAR2B, CSTA,
GALNT12, MAL, CXCL5, PRAME, NDN, ARNT2, SAMHD1, CNN1, TFF3, CCR7, CARMIL1, SNX10, PITPNC1, CHGB, MS4A3, CPE, CLCA4, PHB2, CSRP3, HBD, S100A9, HSPA8, SVIL, ITK, ENO2,
PLN, DHRS3, LYZ, EDN3, ANO10, FABP7, TNC, LY75, ALAS2, CXCL6, CNN3, FHL1, IDO1, HBB, MAGEA12, CCT4, PRKD3, NPTX2, CD200, KLRB1, CCNB1IP1, SET, LMOD1, PBX1, FCGBP,
TFPI, LDB3, MAGEA4, DHDDS, IRF8, NELL2, COL15A1, KRT15, ATP1A2, RMND1, PRKACB, TPK1, HHEX, OLFM1, MDFIC, ELANE, SALL2, ALDH1A2, TGFBR2, ALDH1A1, ERAP2, LY6D, COG5, ACP3, SPARC,
CXCL8, KIF5C, EPS8, SERPINB3, MS4A1, NDRG2, CD36, MAOA, AHSP, GDI2, RTN1, STOM, GZMK, ASPH, BIRC3, CCNG1, MOCOS, MMP9, PGD, STC1, NCAM1, RPN2, MNDA, REG1A, TSPYL5,
IDE, ADAMDEC1, CCNA2, NLRP2, NDUFS4, DUOX2, ARHGEF6, EOGT, NIPSNAP1, AFP, CS, DEFA4, MDH1, PEA15, PPP3CB, LPAR6, ATP5PD, FBL, CXCL9, PDE8B, CD48, RSL1D1, CD86, CADPS2, SERPINB4,
S100B, CD27, ITM2A, ITGB3, KCNJ16, AK4, RBM3, DLK1, DLD, ARL6IP5, FGF13, COL4A5, EIF2D, PHC1, BEX1, PRKCA, IFT52, GYPC, S100A8, LMNB1, SNCA, GALC, CDC42, CHKB, CRK,
HAUS4, GNS, MSMB, ATG5, JAK2, SERPINA3, NBEA, CITED2, GABRE, MT1F, TAL1, SORBS1, APEX1, ATP5F1C, IRS2, EPAS1, CD2, ATP5F1B, TMED3, AKT3, TFPI2, ROBO1, PSMD6, CXCL1, GNAQ,
NFE2L3, ADIPOQ, FABP6, MUC4, NMD3, GYG1, DHRS9, SLC4A4, SELL, RRM2, FABP4, EIF4B, ASH2L, PIP5K1B, ATP8B4, MSH2, HACD1, PRDX2, MUC2, CTSS, C3, NUSAP1, CHCHD2, TRMT2B, HMBS,
HACD3, MPHOSPH8, CASQ2, RANBP1, CDKN2C, CNR1, NMB, TARBP1, ADSL, APOBEC3B, F3, DHTKD1, HLA-DOB, DNAJC7, FGL2, DAZAP2, NHERF1, ACOT7, LXN, LGALS2, EIF3K, HMMR, PARL, TGM2

Decreased expression (248):
IFI27, IFIT1, ISG15, PERP, BGN, NFATC3, CXCL14, USP7, EFNB2, MX1, SCGB1D2, CHST15, MAP7, COMP, DSP, TM9SF3, KRT14, REEP1, IFI6, AMIGO2, CTSD, INHBA, PLS3, MBL2, SLPI,
SLC38A1, PLAAT3, GPNMB, ZDHHC6, IFI44L, SERPINA5, PLEKHM1, SCGB2A2, IL1R1, AREG, CTNND1, HTRA1, RNASE1, CCN2, IRF7, DDAH1, KLK10, AMOTL2, MXRA5, IFITM2, SPINK1, SLC26A2, HLA-DQA1, SFN, DACH1,
STK26, KLF10, SIRT3, PDGFRA, TPSAB1, LUM, ARHGEF12, ITGBL1, EPCAM, CLIC5, MGLL, LMNA, EXPH5, SFTPA2, SCGB2A1, FTH1, SDC1, CDH1, CTBP2, NOTCH1, AEBP1, TDO2, DDA1, GUCY1A1, ENG,
KLF5, ADGRF5, ECM1, H2BC5, SFTPB, VTCN1, COL3A1, NAT1, GOLIM4, HOPX, ELN, IFI44, KRT23, TAX1BP3, KLK6, TACSTD2, DCN, MET, TNFRSF12A, S100A11, AZGP1, SERPINA1, PTK2B, RHOD, GADD45A,
HERC6, ID4, OAS3, PLXND1, RYBP, HERC5, STK10, CDH11, CYP27B1, KMT5B, LRRC15, DKK1, MYO6, CHI3L1, SNX7, H2BC12, NNMT, PTPRE, TNFRSF10B, IER5, LAMP5, JADE3, SIK1, DUSP6, CYP2C8,
SLC34A2, CUEDC1, SLC16A6, KLK5, SEPTIN10, TCTA, TYMP, PROS1, TMPRSS4, RSAD2, MFAP2, SLC39A8, TRPS1, SLIT2, SLC25A14, ACAA2, GPRC5A, RAB8A, HPN, TTC39A, IFIT3, RAB40B, GGCT, AGAP1, CLIC3,
H2AC6, ENC1, FLRT3, CGA, SPIN1, DAB2, SH3BP4, GRK2, TRIO, DNAJB14, AUTS2, BBX, MSLN, TIMM17B, SFTPC, OAS1, TMEM45A, RXRA, E2F3, DOCK9, LYPD1, CTSZ, INHBB, LIMS1, THY1,
SLC1A1, SMAD7, CREB1, OASL, MYOF, KAZN, ALDH8A1, ESR1, FBXO2, PPP1R14B, VPS4B, SPINK2, EMP2, PRSS8, ABAT, ABCG1, HSPA1A, TECR, RABGAP1, EXT1, MMP1, ABHD2, LY6E, NINJ2, IPO13,
C4BPA, EIF1AX, SERTAD2, HOXC6, ATP6V0E1, CTSA, SNAI2, HMOX1, IRS1, CLDN3, TMEM259, CRISPLD2, DEGS1, KCNK1, NAPA, ADGRG2, SERINC5, BRD2, CCND1, LPCAT1, NPC1, DYNLL1, SLC75A1, LRFN4, AKR1C3,
ATG2A, MED13, FOLR1, RANBP6, PELI1, CLEC3B, KIF13B, JUP, NEAT1, KRT16, CPM, DDX60, FYN, SGMS1, SLCO4A1, LAMC2, BLNK, TPD52, TRIM8, GLS, CTSV, KIF5B, OPN3
